Organism: Homo sapiens
Source: Enrichr library LINCS L1000 Chem Pert
Set type: genes differentially expressed after treatment with a drug or compound
Resource: https://clue.io/

Up-regulated or higher (20):
- ABI2 (abl interactor 2)
- ACTG1 (actin gamma 1)
- AMDHD2 (amidohydrolase domain containing 2)
- APBB2 (amyloid beta precursor protein binding family B member 2)
- ARFIP1 (ARF interacting protein 1)
- ARID5B (AT-rich interaction domain 5B)
- ATP11B (ATPase phospholipid transporting 11B (putative))
- CCR1 (C-C motif chemokine receptor 1)
- CLEC16A (C-type lectin domain containing 16A)
- DYNLL1 (dynein light chain LC8-type 1)
- EPS15 (epidermal growth factor receptor pathway substrate 15)
- GPR161 (G protein-coupled receptor 161)
- ITGA2B (integrin subunit alpha 2b)
- ITPR1 (inositol 1,4,5-trisphosphate receptor type 1)
- ITSN2 (intersectin 2)
- LGI1 (leucine rich glioma inactivated 1)
- NPRL3 (NPR3 like, GATOR1 complex subunit)
- PCGF2 (polycomb group ring finger 2)
- SORBS3 (sorbin and SH3 domain containing 3)
- TRAPPC6A (trafficking protein particle complex subunit 6A)

Down-regulated or lower (17):
- SNHG20 (small nucleolar RNA host gene 20)
- CDKN2D (cyclin dependent kinase inhibitor 2D)
- FTSJ1 (FtsJ RNA 2'-O-methyltransferase 1)
- PLCB3 (phospholipase C beta 3)
- CD164 (CD164 molecule)
- ZNF148 (zinc finger protein 148)
- SYNGR3 (synaptogyrin 3)
- DGCR6L (DiGeorge syndrome critical region gene 6 like)
- ADM (adrenomedullin)
- PYGL (glycogen phosphorylase L)
- LHX1 (LIM homeobox 1)
- WASHC3 (WASH complex subunit 3)
- SMNDC1 (survival motor neuron domain containing 1)
- AKT1 (AKT serine/threonine kinase 1)
- CHRNA3 (cholinergic receptor nicotinic alpha 3 subunit)
- CTNNA1 (catenin alpha 1)
- PTPRK (protein tyrosine phosphatase receptor type K)

Set: CPC011 VCAP 6H-estradiol-10.0
